# Karakoline

Organism: Homo sapiens
Source: Enrichr library LINCS L1000 Chem Pert Consensus Sigs
Set type: genes differentially expressed after treatment with a drug or compound
Resource: https://maayanlab.cloud/sigcom-lincs/#/Download

Up-regulated or higher (247):
ACVR1B, ADAM9, ADAMDEC1, ADCY1, ADGRF5, ADORA2B, AHR, AIM2, ALCAM, AMIGO2, ANPEP, ANXA10, AP1M2, APBB2, ARNT2, ATXN1, BCCIP, BCL2L1, C3, CA12, CA2, CALHM2, CAPN2, CASP10, CCDC86,
CCL8, CCR2, CCR5, CCR7, CD14, CD200, CD36, CD40, CD58, CD86, CDC20, CDC42EP3, CERS2, CHST15, CLIC2, COL15A1, COL1A2, COL3A1, COL6A3, CPB1, CPVL, CRABP2, CRYBG1, CTNND1, CTSC,
CTSH, CXCL10, CXCL11, CXCL13, CXCL14, CXCL9, CYBRD1, CYP1B1, DAP, DKK1, DMD, DOCK4, DPP4, DPYD, DRAM1, DYNLT1, EDRF1, EFEMP1, EFHD1, EIF4G1, EMX2, EN1, ENC1, ENPEP, ENPP1,
ENPP2, EPB41L4B, EPCAM, F2RL1, FABP4, FBXL12, FOXK2, FST, FUCA1, GABRP, GALC, GALNT3, GASK1B, GBP1, GIMAP4, GIMAP6, GLO1, GPR171, GPR37, GRB14, GSDMB, HDDC2, HHEX, HLA-DOB, HLF,
HMGB2, HNMT, HOXB2, HOXB6, HPGD, HS2ST1, IDO1, IFNGR2, IGFBP1, IGFBP4, IGFBP5, IGSF3, IL10RB, IL13RA2, IL27RA, INHBB, IRF8, IRS1, IVNS1ABP, KCNN4, KCTD12, KIF20A, KLK5, KMO, LAMC1,
LAPTM4B, LASP1, LDOC1, LGALS2, LMNB2, LPAR6, MAGEA3, MAGEA6, MAP3K7CL, MARCKSL1, MDFIC, MEX3D, MGP, MMP7, MRPS16, MTERF3, MYBL1, MYL1, MYL2, MYL6B, MYOF, NES, NLRP2, NMU, NOL11,
NRGN, NRP1, NT5E, NUP160, NUSAP1, NXN, OGFOD3, OSBPL11, P2RX5, PACSIN3, PAXBP1, PDGFC, PDGFD, PDP1, PDZK1, PEA15, PLA2G7, PLAAT4, PLAC8, PLCB1, PLIN2, PLK1, PLK2, PMM2, POLG2,
PON3, POSTN, PRKD3, PROM1, PRR15L, PSMC3, PSMD3, PSMF1, PTK7, PTPN3, PTPRK, RAB33A, RAB4A, RBBP8, RESF1, RFTN1, RIN2, RNASE1, RNASE6, RNPEP, RRAS2, S100A8, SCGB1D2, SCGB2A1, SCGB2A2,
SCUBE2, SDC2, SDC4, SFRP1, SGK1, SHB, SLAMF7, SLC1A3, SLC27A3, SLN, SNTB1, SNX10, SOCS1, SOX9, SPRY1, STAP1, SUMO3, TACSTD2, TBC1D9, TEX10, TFAP2C, TFEC, TFPI, TGFB1, TGFBR2,
TLR4, TM4SF1, TMEM158, TNFSF10, TOR4A, TPD52L1, TRIB2, TRMT11, TRPS1, TSPAN12, TTN, TYMS, VAMP3, VAMP7, VNN1, VPS72, VTCN1, WT1, YES1, ZBED2, ZNF217, ZNF395

Down-regulated or lower (245):
ACAT1, ACKR3, ACOT7, ADIRF, AEBP1, AHNAK2, AKAP12, AKR1B1, AKR1B10, AKR1C2, ALOX5, ANK2, ANKRD11, ANXA6, ASNS, ASS1, ATF3, ATF4, ATP1A2, ATP2B4, ATP8B1, BAHCC1, BBX, BCL2A1, BEX1,
BHLHE40, BPHL, BRD2, BTK, C1QTNF3, C1R, C1S, CACNA1A, CADM1, CASP2, CASP7, CAST, CCL20, CD81, CDH2, CDKN2A, CFD, CFH, CHAC1, CHL1, CHP1, CLC, CLCA1, CNOT4, COCH,
COL11A1, COL16A1, COL6A2, COMP, COPS7A, COXFA4L2, CRISPLD2, CTSW, CXCL1, CXCL8, CYBA, CYFIP2, CYP4B1, DACT1, DDIT3, DDIT4, DDX10, DDX3Y, DHRS2, DKK3, DNAJB1, DNAJB9, DNAJC6, DYNC1LI2, EGFL6,
EGR1, EHD3, EIF1AY, EPN2, EYA2, F3, FADS1, FADS2, FAM13B, FBLN1, FBXO11, FBXW12, FCGR3B, FGF9, FGFR1, FGFR4, FKBP14, FOSB, G0S2, GAS1, GATM, GGCT, GGH, GOLGA8A, GPATCH8,
GPM6B, GPX2, GRIA2, HAUS2, HMGA1, HMGCS1, HMOX1, HS3ST2, HSPA12A, HSPA1A, HSPA2, IDI1, IFI27, IFITM1, IL1B, IL6, INHBA, ITGA8, ITM2A, JMJD6, JUNB, KBTBD11, KDM5D, KDM6B, KIF1A,
KLF2, KMT2A, KRT13, KRT20, L1TD1, LAMC2, LGALS3BP, LRRC15, LRRC49, LSAMP, LSM5, LTBP1, LXN, MAB21L2, MAP1A, MAP1LC3B, MAT2A, MATN2, MCAM, MKNK2, MPO, MSMO1, MT1M, MTF2, MXRA7,
N4BP2L2, NAMPT, NBEAL2, NBL1, NDN, NDRG1, NDRG4, NEBL, NEFH, NEFM, NPIPA1, NPIPB3, NR1D2, NR4A2, NRN1, NTM, NUP58, OLFM4, ORC6, PAK1, PCDH9, PDZD2, PENK, PFKL, PIGZ,
PIK3R1, PLEKHA5, PRKACB, PTGDS, PTN, PTPRD, QDPR, RAB5B, RARRES2, RGS2, RHOB, RPS4Y1, RSRC2, S100B, S100P, SCG5, SCGB1A1, SEMA5A, SERPINF1, SFTPA2, SFTPC, SIK1, SLC38A1, SLC7A8, SLIT2,
SMAD2, SORBS1, SORBS3, SPINK1, SPON2, SPRR3, SQOR, SRPX2, SRSF5, STC2, STEAP1, STK10, STXBP6, SULF1, SV2B, SYBU, SYNE1, TAC1, TCEAL2, TCEAL9, TFF3, TIAM1, TIMP3, TLE5, TMEM100,
TMEM45A, TNFAIP6, TPM2, TSC22D2, TSPYL1, TSPYL2, TUBB2B, TUBB6, TXNDC9, TYROBP, UCHL1, UQCRH, VAMP1, VWA5A, XYLT1, YPEL5, ZNF160, ZNF331, ZNF721, ZW10
